MICA
Homo sapiens, Harmonizome dataset CM4AI KOLF21J CRISPRi Gene Perturbation Atlas

MHC class I polypeptide-related sequence A. This gene encodes the highly polymorphic major histocompatability complex class I chain-related protein A. The protein product is expressed on the cell surface, although unlike canonical class I molecules it does not seem to associate with beta-2-microglobulin. It is a ligand for the NKG2-D type II integral membrane protein receptor. The protein functions as a stress-induced antigen that is broadly recognized by intestinal epithelial gamma delta T cells. Variations in this gene have been associated with susceptibility to psoriasis 1 and psoriatic arthritis, and the shedding of MICA-related antibodies and ligands is involved in the progression from monoclonal gammopathy of undetermined significance to multiple myeloma. Alternative splicing of this gene results in multiple transcript variants. [provided by RefSeq, Jan 2014] (NCBI Entrez Gene Database, 100507436)

Set type: gene perturbation
Association: gene-gene perturbation associations by differential expression of gene A following perturbation of gene B
Measurement: gene expression by RNA-seq

Increased expression (243):
KLHL34, MDGA1, KIAA2012, SERPINA5, WDHD1, C2CD4D, LRG1, SLC16A8, CCR6, ZNF575, RSPH4A, SLC7A4, LRRTM1, PCDHB10, GRM6, PCDH20, SEL1L2, KASH5, INCA1, TAFA1, EVPL, MAP3K4-AS1, TCEAL4, ADRB2, UNC13C,
FGL2, OR5V1, MYBPC1, RFX6, THAP10, KLHL35, TSSK4, CFAP74, OVCH2, MYO7A, GYPE, PROKR1, IYD, SCGN, MPL, PLEK, CDKN2B, LRRC56, GFI1, FAM221B, CXCL2, POSTN, KCNE4, TRPV3, LCN10,
SLC28A3, TRIM73, ARSF, RLN3, PEX13, PAX9, FOLR3, ASB17, ADH1A, MFAP4, C8orf74, TAL2, SOX18, NOTCH2NLB, LTB4R2, FMO1, CEACAM8, TMPRSS4, IFIT1B, WDR64, PAPOLB, RDH8, GPR37L1, GATA1, FKBP3,
TYROBP, C20orf204, SMIM31, PPDPFL, FNDC11, CHCT1, DNAAF8, TMEM271, PSME3IP1, MISP3, GBP3, SLC22A8, LRRN4CL, GDF7, CYP3A4, NR1I3, CATSPER3, MEOX2, ANXA13, ANXA10, NR0B1, ARL5C, DMP1, CAPN14, OR2A12,
BHLHA9, LRRC71, HAL, PLEK2, STARD6, IL1RN, BLNK, PLB1, BARHL1, CFAP45, MIA, SLC22A10, LAIR1, VWA7, KISS1, CATIP, CDRT15L2, DCAF12L2, GNG8, ZNF843, GPR50, NEIL2, CALML6, COL9A2, RAPGEF4,
ABCA10, PRSS33, SLITRK2, POTEI, PRH2, RASGRP3, CRHR1, RTBDN, NOX3, GET4, DPRX, KCNF1, C11orf96, C11orf91, RSPH10B2, EDN3, GRIN1, CBX8, SHOX2, SOWAHD, GNA15, TMEM132E, CCL22, TMSB4X, IGIP,
RPEL1, NLRP6, CCDC177, RDH16, CNTF, EYA4, MEIG1, EBI3, TWIST1, CYP17A1, SLC10A3, NWD2, EIF4E1B, LDHC, C2orf78, HMX2, NPPA, GALNT9, SLC28A1, KCNA7, FGF18, LAMP3, CNR2, GRAPL, LRRC74A,
ERVV-1, HTR4, ST18, ADAM29, MB, PF4V1, FRMPD2, GRM3, ID3, RNASE1, SH2D7, SLC23A1, FAAP20, SUDS3, HNRNPF, C19orf85, ANKRD10, ATP5MK, MSRB3, EEF1AKMT2, SCARF2, FJX1, CHRDL1, PTBP1, DCPH1,
HNRNPA3, SFR1, CES3, SMIM30, HAPLN1, PLK5, PPP1R14A, NR5A2, RNF150, PIP4K2A, GTF3C6, GRWD1, LTN1, SNRPE, PPIC, NOP56, HIKESHI, NTMT2, ATP5F1E, TRNT1, SMARCE1, PKNOX2, PEX5L, GET1, ACOXL,
DCUN1D5, NUP43, TPRG1L, CDC42BPG, UBE2D4, SLC27A2, RGS9, PBRM1, B3GAT3, ATL2, ZBTB43, ALDH9A1, SP100, DPY19L3, TGFA, KLRG2, DNTTIP2, RPS24

Decreased expression (114):
HYAL3 VWA5B1 SLC8A3 MMP19 GPSM3 FST SLC24A1 PTGDR MAPK12 GBA3 HS3ST1 SKAP1 C17orf107 PNMA5 SFN TMEM86B TMEM82 RASGRF1 KDM6B DIRAS1 MAN1B1 PDZD9 LMO1 THEM6 REEP3
CASP7 GABBR2 CX3CL1 TPTE2 CISH MMAA SLC66A1 TERB1 TMEM278 GDPGP1 STRC FCER1G UPK1B HTR1B LRRC3 OR52A5 SLC47A2 CDH9 TXLNB THNSL2 PCDHB13 SPDYE18 C1QL2 RBM24 PROK2
ZNF768 COX11 FAM194C PRR19 TMOD2 CTPS2 NMRK1 SLC39A13 WASHC1 WDR4 SLC30A6 UNKL CD37 FKBP5 PARN THOC5 EPAS1 PHF7 ZNF528 TMEM171 HYAL1 ATP2A1 CR1L IL18BP MCEE
CYB5R5 GFER SRRM3 GGT7 LEFTY1 FAN1 JMY PIWIL4 FAM13C AMER1 NRCAM ADCK1 COMMD3 ADAMTS12 SCX OR6A2 FHIP2B ZNF140 ACSF2 EIF2AK1 ZNF410 MINDY3 CR2 EP400 N4BP2L1
ANGPTL2 SLC35A2 MARK2 CTDSPL SLC71A1 PPIP5K1 ARHGAP8 RPL31 ZSCAN9 RNF111 IRAK2 DLD CTNNAL1 PNPLA5
